Organism: Homo sapiens
Source: Harmonizome dataset Tahoe Therapeutics Tahoe 100M Perturbation Atlas
Set type: drug perturbation
Association: gene-drug perturbation associations by differential expression of gene following drug perturbation
Measurement: gene expression by RNA-seq

Increased expression (100):
GAPDH, VIM, HSP90AA1, TPT1, ENO1, PABPC1, PKM, LDHA, ERC2, SVIL, SQSTM1, CD44, HSP90AB1, RPLP1, FTH1, HLA-A, LOC102724023, SMAD3, PTMA, BIRC3, NFE2L2, RPS12, TIMP1, TXNRD1, RPS3,
PHF20, CALM1, RPL12, TXNIP, ITGA2, JMJD1C, CSNK1A1, B2M, MACF1, ATP2B1, SET, RPS8, TPI1, RPS17, IFITM3, BRD4, MAP1B, TNIP1, PIAS1, EIF1, CRIM1, RPS13, RPS6, CALM2, SEPTIN7,
DEK, RPL4, AKAP13, POTEF, KDM2A, S100A10, H3-3B, PNRC1, BDP1, RPL37A, P4HA1, ANKRD12, RPL9, IRAK2, TMSB10, UBB, ANXA2, HLA-B, SSH2, ANGPTL4, BIRC2, MAP3K20, PSMA7, DDX10, RPL11,
DNAJA1, MBNL2, NUCKS1, ARIH1, OXSR1, TOP2A, HDAC9, FTL, ACTG1, RSRC2, RPS25, IER3, YBX3, EIF4G2, HNRNPH1, UBC, FMNL2, SLC35F2, ZNF292, MKLN1, RPL36, LGALS1, MT2A, EIF2S2, HLA-E

Decreased expression (100):
HMGA2, ZC3HAV1, HSPA5, TAS2R14, RAD51B, MCL1, AHNAK, KCNMA1, ASPH, UBE2E2, DNER, DPYD, VCL, FLNB, OGT, ATXN1, IL1RAP, IGFBP3, TBC1D8, ERRFI1, SERPINE2, ELOF1, ATG7, SUMF1, COL5A1,
SBF2, PCED1B, CDH4, TRPC4AP, FNDC3B, HNRNPC, RAI14, RPS6KA2, AGAP1, NDRG1, ATM, CD55, PLOD2, SMURF1, TVP23C-CDRT4, SRGAP1, PDCD6IP, PYGL, FOXO3, MTHFD1L, ARMH4, SAMD4A, PARD3, HNRNPA2B1, N4BP2L2,
NLRP1, IARS1, PRKCA, ZBTB20, USP34, SMYD3, MYOF, ACER3, ARHGEF28, CEP250, PITPNC1, NPC1, INTS6, CHD9, GOLGA3, ITPR1, AFDN, ARHGAP26, BRIP1, FMN1, KLF7, LAMA5, CNIH3, SERPINB6, TANC2,
SLCO1B3, LPP, PTPN12, PHF21A, SHB, MAML2, STRN3, AHCTF1, CDC73, HOOK2, GFPT1, ZC3H12B, MAP4K4, DDX60, CMIP, RIN2, AEBP2, KIAA1328, NINL, IMMP2L, ARHGAP5, CLIC4, FN1, SREBF2, PICALM

Set: Belzutifan_SW 1271
Belzutifan perturbation in SW 1271 cell line (Tahoe Therapeutics)
